Fusidic acid_CFPAC-1
Homo sapiens, Harmonizome dataset Tahoe Therapeutics Tahoe 100M Perturbation Atlas

Fusidic acid perturbation in CFPAC-1 cell line (Tahoe Therapeutics)

Set type: drug perturbation
Association: gene-drug perturbation associations by differential expression of gene following drug perturbation
Measurement: gene expression by RNA-seq

Increased expression (100):
- HSP90B1 (heat shock protein 90 beta family member 1)
- HSPA5 (heat shock protein family A (Hsp70) member 5)
- FNDC3B (fibronectin type III domain containing 3B)
- ASPH (aspartate beta-hydroxylase)
- SPTBN1 (spectrin beta, non-erythrocytic 1)
- EFNA5 (ephrin A5)
- MYOF (myoferlin)
- APOL1 (apolipoprotein L1)
- LMO7 (LIM domain 7)
- SMAD3 (SMAD family member 3)
- EXT1 (exostosin glycosyltransferase 1)
- CANX (calnexin)
- BICC1 (BicC family RNA binding protein 1)
- SEMA3C (semaphorin 3C)
- APP (amyloid beta precursor protein)
- DCBLD2 (discoidin, CUB and LCCL domain containing 2)
- HIVEP2 (HIVEP zinc finger 2)
- NAMPT (nicotinamide phosphoribosyltransferase)
- ENO1 (enolase 1)
- HNRNPA2B1 (heterogeneous nuclear ribonucleoprotein A2/B1)
- GBE1 (1,4-alpha-glucan branching enzyme 1)
- ABL2 (ABL proto-oncogene 2, non-receptor tyrosine kinase)
- ALCAM (activated leukocyte cell adhesion molecule)
- MMP7 (matrix metallopeptidase 7)
- SLC38A2 (solute carrier family 38 member 2)
- PHF3 (PHD finger protein 3)
- FAM3C (FAM3 metabolism regulating signaling molecule C)
- CRIM1 (cysteine rich transmembrane BMP regulator 1)
- CD2AP (CD2 associated protein)
- TFPI (tissue factor pathway inhibitor)
- ZSWIM6 (zinc finger SWIM-type containing 6)
- JAK1 (Janus kinase 1)
- EPAS1 (endothelial PAS domain protein 1)
- DST (dystonin)
- AREG (amphiregulin)
- SEC31A (SEC31 homolog A, COPII component)
- APLP2 (amyloid beta precursor like protein 2)
- PLOD2 (procollagen-lysine,2-oxoglutarate 5-dioxygenase 2)
- LDHA (lactate dehydrogenase A)
- SGMS2 (sphingomyelin synthase 2)
- UBASH3B (ubiquitin associated and SH3 domain containing B)
- SP100 (SP100 nuclear body protein)
- PDIA4 (protein disulfide isomerase family A member 4)
- KYNU (kynureninase)
- NRIP1 (nuclear receptor interacting protein 1)
- SAMD4A (sterile alpha motif domain containing 4A)
- ACTN1 (actinin alpha 1)
- PKM (pyruvate kinase M1/2)
- FUS (FUS DNA/RNA binding protein)
- INPP4B (inositol polyphosphate-4-phosphatase type II B)
- TGFB2 (transforming growth factor beta 2)
- DOCK5 (dedicator of cytokinesis 5)
- PRELID2 (PRELI domain containing 2)
- GAREM1 (GRB2 associated regulator of MAPK1 subtype 1)
- KIF13B (kinesin family member 13B)
- SH3KBP1 (SH3 domain containing kinase binding protein 1)
- CALR (calreticulin)
- MYO1E (myosin IE)
- ITGB1 (integrin subunit beta 1)
- FAAH2 (fatty acid amide hydrolase 2)
- GFPT1 (glutamine--fructose-6-phosphate transaminase 1)
- NRG3 (neuregulin 3)
- SLC35F5 (solute carrier family 35 member F5)
- MX1 (MX dynamin like GTPase 1)
- TBC1D8 (TBC1 domain family member 8)
- KIAA1217 (KIAA1217)
- MYH9 (myosin heavy chain 9)
- PTPN14 (protein tyrosine phosphatase non-receptor type 14)
- CMIP (c-Maf inducing protein)
- TMSB4X (thymosin beta 4 X-linked)
- VMP1 (vacuole membrane protein 1)
- LAMA4 (laminin subunit alpha 4)
- MAP4K4 (mitogen-activated protein kinase kinase kinase kinase 4)
- TXNIP (thioredoxin interacting protein)
- ITGA2 (integrin subunit alpha 2)
- GOLGB1 (golgin B1)
- CXCL8 (C-X-C motif chemokine ligand 8)
- RNF213 (ring finger protein 213)
- CHST15 (carbohydrate sulfotransferase 15)
- FAM107B (family with sequence similarity 107 member B)
- STC2 (stanniocalcin 2)
- EPS8 (EGFR pathway substrate 8, signaling adaptor)
- EHF (ETS homologous factor)
- BIRC3 (baculoviral IAP repeat containing 3)
- TGM2 (transglutaminase 2)
- RIGI (RNA sensor RIG-I)
- WWTR1 (WW domain containing transcription regulator 1)
- RAD51B (RAD51 paralog B)
- SHROOM3 (shroom family member 3)
- IGFBP3 (insulin like growth factor binding protein 3)
- INTS6 (integrator complex subunit 6)
- GALNT2 (polypeptide N-acetylgalactosaminyltransferase 2)
- NHS (NHS actin remodeling regulator)
- LRBA (LPS responsive beige-like anchor protein)
- ITGA3 (integrin subunit alpha 3)
- KRT19 (keratin 19)
- SMYD3 (SET and MYND domain containing 3)
- DSCAM (DS cell adhesion molecule)
- PARP14 (poly(ADP-ribose) polymerase family member 14)
- SAMD9 (sterile alpha motif domain containing 9)

Decreased expression (100):
FUT8, DTNA, HMGA1, PARD3, RCOR1, BCAT1, EIF1, NDRG1, AGRN, FLNB, TMEM165, LAMA5, TMSB10, S100A6, HLA-A, HSP90AA1, POTEF, FTH1, RBPJ, TANC2, CDC42BPB, GAPDH, SCD, GNAS, ESYT2,
JUP, HSPG2, GRB10, CAPN2, RAP1B, SEMA3A, SREBF2, MBOAT2, PTMA, WASF2, FOXO3, GNB1, RBCK1, DIP2C, ACTG1, ISG15, PLAU, HLA-B, ERO1A, KDM2A, MARK3, KLF6, NPC1, ITGA6, RAB7A,
RREB1, KMT2C, B2M, FOSL1, TAPBP, MXD1, UBA6, ITPRID2, HLA-E, ITGB4, BMPR2, EGR1, VIM, LAMB3, ZFP36L1, HMGCS1, PDE4D, RPS25, SLC7A11, ATP11B, PABPC1, FA2H, RPS23, LAMC2, UGCG,
MT1E, CP, TRIO, ZNF292, POM121, AKT3, NT5C2, JMJD1C, RTN4, AXL, MAP1B, ITGB3, P4HA1, KDM5B, NCKAP5, KLF7, PFKFB3, CCNY, CD55, TNS4, INSIG1, ARHGAP21, FDPS, TLK2, ACTR3
